# KCNK4

Organism: Homo sapiens
Source: Harmonizome dataset LINCS L1000 CMAP CRISPR Knockout Consensus Signatures
Set type: gene perturbation
Association: gene-gene associations by differential expression of gene A following perturbation of gene B
Measurement: gene expression by L1000 assay

potassium channel, two pore domain subfamily K, member 4. Potassium channels play a role in many cellular processes including maintenance of the action potential, muscle contraction, hormone secretion, osmotic regulation, and ion flow. This gene encodes one of the members of the superfamily of potassium channel proteins containing two pore-forming P domains. The encoded protein homodimerizes and functions as an outwardly rectifying channel. It is expressed primarily in neural tissues and is stimulated by membrane stretch and polyunsaturated fatty acids. [provided by RefSeq, Jul 2008] (NCBI Entrez Gene Database, 50801)

Increased expression (250):
TFF1, CXCL5, PCNA, S100P, RTN2, CRYAB, ATF3, PALLD, CFD, CXCL3, CA2, RAB11FIP1, PI3, EGR1, KLK10, CXCL1, DUSP5, VNN1, ACKR3, CITED2, JAG1, CCN2, RASSF2, BAMBI, BHLHE41,
CEACAM5, DLD, TRIM16, NEAT1, RARRES1, AGR2, SERPINB5, TFF3, PITX1, EIF1AY, SOD2, GCH1, MMP12, IGFBP5, SVIL, PDE4DIP, EREG, CRIP1, COL15A1, EEF1A2, ACTA1, ADAMTS5, MCL1, CLCA4, MYBPC1,
CRCT1, KLK11, CLDN7, SERPINB1, CKM, NRCAM, SERPINB2, SLC24A3, TNFAIP2, PCSK5, RBM47, PSAP, H1-2, CYP26B1, CHGB, TTN, KLF4, CRISP3, CILP, CDH17, TPD52, EXOC5, H2AC6, WSB1, CLIP1,
NT5C2, RHCG, IL1RN, TSPAN8, C1S, IRS2, HSPB8, GCNT3, PDE4B, CRK, DES, NAT1, OLFML2B, CSTA, LY6D, MYL1, GALNT12, TMOD3, GUCY2C, IL15, EGR3, SLC25A46, ZKSCAN1, FCGBP, CHST15,
SLN, TCN1, CTSS, AREG, SCGB2A2, PTBP3, MXRA5, RIOK3, KLHL41, PFKFB3, CCNG2, BIK, STC1, ALDH1A3, CGRRF1, BCL2A1, SULF1, MAP3K8, DUOX2, GATA6, DSP, NCK1, PLAU, MB, CALB1,
RCAN1, DAPK1, KDM5D, DSC2, COX7A1, MAP7, S100A14, S100A12, DAAM1, SH3BGR, ISG20, TRIM22, LMCD1, XPO7, CRNN, OXSR1, SPRR2B, TUBB2A, GALNT7, HEPH, MX1, ADAMDEC1, GRK5, LXN, GMDS,
TACC1, PMP22, ADA, TPM2, TNNT1, CCL14, GNA13, PDLIM3, LUM, NID2, BIRC3, BMAL2, B4GALT4, CAB39, MFAP5, CEACAM7, TSPAN1, RIN2, MYH2, CASP10, COL11A1, SAMD9, TMEM47, SCEL, IRS1,
PDLIM5, CEACAM1, FHL1, MYRF, NBPF10, TLR4, LTF, TMPRSS11E, ELANE, TUFT1, HBEGF, ACTG2, CDKN1A, MARCHF3, ACTA2, MYL2, MYOT, JAK2, RYR1, TNNI1, PRKAR2B, LIMK2, GBP1, SFRP4, TOX3,
PAPPA, ADM, MYOZ2, ABCA1, TMEM100, GREM1, IL18, DDX42, TPM3, NUDT4, SORBS1, LIG4, OSR2, BEX4, SPRR1B, PPID, TM4SF20, PMAIP1, CSRP3, SPRR1A, RAB25, ITSN1, CCNA2, COL10A1, TPM4,
SLC44A4, SAT1, KLK13, CHMP1B, GUSBP3, RIPK2, ENO3, SLC16A6, FOXO1, UBA6, KLK8, SEMA3B, GAS1, LCN2, SLC7A11, GADD45A, WDR47, FER, TIGAR, ZMAT3, SPINT2, CCDC6, ANTXR1, ARL14, F2RL1

Decreased expression (248):
GNAS CYP4B1 SERPINA1 CD320 CXCL14 NETO2 C4BPA NPTX2 FOLR1 MAGEA3 RNASE1 ALB SFTPD S100A2 NNMT TMT1A ALCAM SFTPC BCHE FASN SCGB1A1 TXNDC9 ID1 DDAH1 CDC42EP3
LAPTM4B RGS4 TIMP1 FGG GGH TMSB15A HCRT A2M GPC3 DLK1 CEP15 PSMF1 GRIA2 NRGN TGFBI IFITM3 CPB2 OXA1L CDKN2C SFTPA2 PTN PEG10 ACSL5 FGFR3 STK10
CDH2 KIF20A NFE2L2 SERPINI1 FAM3C CRYM NELFCD GUCY1A1 MPZL2 AKR1C3 XYLT1 KRT7 ANPEP MECOM SPRY4 LAMP5 AKR1C2 LMO3 ELOVL2 RGS3 B4GALT3 SUV39H1 FAM234B APMAP SNAP25
ENG PDZD2 PTDSS1 HPGD ITGAE SSR2 MAZ EMP3 CACNA2D2 SLPI POLE2 LOC283683 HEY1 TSPAN6 PTMS CCNB2 DYNLRB1 STUB1 EPHX1 DPYD SPINK1 SCAND1 MELK RNF43 NME4
PENK LRRC17 TGM2 EXT1 SERPINA7 FZD2 CIT TSPAN4 P3H2 FLRT3 PMF1 GSTA1 FOXG1 EMX2 IFITM2 AKR1C1 SMARCA1 APOH NR2F1 TAGLN2 TRIP13 AP2S1 FZD6 SFTPB CHI3L1
KRT5 PFDN5 FXYD5 HOXC10 RNPS1 SLC2A4RG C1orf115 SEMA3C ENTREP3 SPRY1 PCP4 PLPPR1 CDC45 BCL11A APOB PPIB PGLS BIRC2 CAMKK2 MAGEA12 ROBO1 ADAMTS3 SRM SLIT2 COMT
MUC16 XCL1 ADGRF5 WASF1 GUSB FOXM1 TMX4 FGA RTN1 SERPINF2 SH3BGRL XIC SH3BGRL3 NDUFS2 FCHSD2 NPM3 PLCB1 COL9A3 RNF130 SMC1A REXO2 HLA-DPA1 SRPRA FIBP MPHOSPH6
SEC14L1 CDKN2A FSD1 NDUFB11 HOXD1 RAP1GAP UCHL1 PLXNA1 WFDC2 CS TMEM109 CHST12 ACAT1 ATP5F1D IGFBP2 BRD4 PRAME BTG3 CNN3 LIMS1 DUSP6 CYB5A ZNF580 MT1E VKORC1
PDGFC TACC3 SOX11 AQP3 GNB1 NENF SF3A2 GCHFR DCPS EMP2 TRIB2 TXNRD2 DLEU1 RAB15 MOXD1 RGS16 NDE1 ITIH2 TDO2 CDC7 APLP2 PRKCSH NELL1 BEX1 SLC6A8
SHC1 HMGN3 BAD GSTA4 ATP5MC2 NR2F6 CLTA ESPL1 KCNS3 ADISSP SPG21 PCOLCE SIRT3 FGL1 ATP5F1E SLC38A1 CPNE1 VEGFB RNASEH2A BTBD3 UQCRC1 SERPIND1 PNPLA6

Link: https://ncbi.nlm.nih.gov/gene/50801
